minocycline-1135
Homo sapiens, Harmonizome dataset CMAP Signatures of Differentially Expressed Genes for Small Molecules

Set type: small molecule perturbation
Association: gene-small molecule associations by differential expression of gene following small molecule perturbation
Measurement: gene expression by microarray

Increased expression (100):
L2HGDH, PCOLCE2, SMAD5, IFT25, LGR4, ANKRD12, PTBP3, PRKACA, ESR1, PIGV, IFT81, PARD6B, RECQL, RANGRF, AOX1, DMC1, HCFC1, RPL15, KCNJ3, PASK, DIAPH1, ISG15, ITSN1, DNMBP, MYH10,
ID3, STAT1, EFHD2, PCBP2, ZNF574, H2AX, CACNB3, RAD54L, UTP25, ING1, GCFC2, TRAF5, SIKE1, DLST, ZNF266, NAGPA, TPD52, DGCR11, MAPKAPK2, SPN, TUBGCP3, SLC6A6, FIP1L1, MINDY3, SIK3,
ST3GAL1, ZNHIT2, H2BC10, IKZF5, MECR, GLT8D1, DNAAF2, SRCAP, VPS13C, DMAC2, PCGF3, LIG1, ETHE1, TFAP4, PRKACB, TRIO, MECP2, MVK, HIRA, RUFY3, HYAL2, NCDN, MOB1A, INTS1, KIAA0894,
SRF, XPO6, CYP1B1, PRIM2, YY1, MAPK12, MICALL1, PIP5K1A, KPNA1, TBC1D4, ICA1, SSR1, ELF1, PTPN18, DLEU2, RELA, RGP1, HS1BP3, PHACTR2, TWF1, AKR1C1, IFITM1, KATNIP, PCYT1A, MYO19

Decreased expression (100):
- AKIP1 (A-kinase interacting protein 1)
- SGK1 (serum/glucocorticoid regulated kinase 1)
- RAD51AP1 (RAD51 associated protein 1)
- PAQR4 (progestin and adipoQ receptor family member 4)
- SOBP (sine oculis binding protein homolog)
- IGFBP2 (insulin like growth factor binding protein 2)
- VPS11 (VPS11 core subunit of CORVET and HOPS complexes)
- RNF123 (ring finger protein 123)
- TMEM208 (transmembrane protein 208)
- JMJD1C (jumonji domain containing 1C)
- AP4M1 (adaptor related protein complex 4 subunit mu 1)
- OBI1 (ORC ubiquitin ligase 1)
- IL10RB (interleukin 10 receptor subunit beta)
- LAMA5 (laminin subunit alpha 5)
- TULP4 (TUB like protein 4)
- RFX7 (regulatory factor X7)
- EPPK1 (epiplakin 1)
- C11orf68 (chromosome 11 open reading frame 68)
- LRRC42 (leucine rich repeat containing 42)
- ADAM15 (ADAM metallopeptidase domain 15)
- CIAO3 (cytosolic iron-sulfur assembly component 3)
- CRYL1 (crystallin lambda 1)
- PTPN9 (protein tyrosine phosphatase non-receptor type 9)
- HHEX (hematopoietically expressed homeobox)
- MAGEF1 (MAGE family member F1)
- KRI1 (KRI1 homolog)
- ZNF124 (zinc finger protein 124)
- PKN1 (protein kinase N1)
- SDF2 (stromal cell derived factor 2)
- RLIG1 (RNA 5'-phosphate and 3'-OH ligase 1)
- TPCN1 (two pore segment channel 1)
- MAPK3 (mitogen-activated protein kinase 3)
- KIF3A (kinesin family member 3A)
- PTBP2 (polypyrimidine tract binding protein 2)
- CDK9 (cyclin dependent kinase 9)
- ZFTA (zinc finger translocation associated)
- SLC35H1 (solute carrier family 35 member H1)
- SPATA2L (spermatogenesis associated 2 like)
- TGFBRAP1 (transforming growth factor beta receptor associated protein 1)
- NXN (nucleoredoxin)
- AZI2 (5-azacytidine induced 2)
- DBR1 (debranching RNA lariats 1)
- BLMH (bleomycin hydrolase)
- DCAF16 (DDB1 and CUL4 associated factor 16)
- NHEJ1 (non-homologous end joining factor 1)
- ZNF654 (zinc finger protein 654)
- CASD1 (CAS1 domain sialic acid O acetyltransferase 1)
- TMA16 (translation machinery associated 16 homolog)
- HPS5 (HPS5 biogenesis of lysosomal organelles complex 2 subunit 2)
- CABYR (calcium binding tyrosine phosphorylation regulated)
- TRAPPC2 (trafficking protein particle complex subunit 2)
- TBCCD1 (TBCC domain containing 1)
- RUFY2 (RUN and FYVE domain containing 2)
- ZNF85 (zinc finger protein 85)
- AGPAT3 (1-acylglycerol-3-phosphate O-acyltransferase 3)
- TPST2 (tyrosylprotein sulfotransferase 2)
- CYTH2 (cytohesin 2)
- SCML2 (Scm polycomb group protein like 2)
- STX17 (syntaxin 17)
- TEDC2 (tubulin epsilon and delta complex 2)
- STK25 (serine/threonine kinase 25)
- ARID4A (AT-rich interaction domain 4A)
- EEF2KMT (eukaryotic elongation factor 2 lysine methyltransferase)
- LAS1L (LAS1 like ribosome biogenesis factor)
- TSPO (translocator protein)
- ZBTB38 (zinc finger and BTB domain containing 38)
- HINFP (histone H4 transcription factor)
- ARRB2 (arrestin beta 2)
- GUSBP3 (GUSB pseudogene 3)
- ARHGAP11A (Rho GTPase activating protein 11A)
- QTRT1 (queuine tRNA-ribosyltransferase catalytic subunit 1)
- UNG (uracil DNA glycosylase)
- PLEKHO1 (pleckstrin homology domain containing O1)
- USP5 (ubiquitin specific peptidase 5)
- MNS1 (meiosis specific nuclear structural 1)
- ZNF468 (zinc finger protein 468)
- ABHD10 (abhydrolase domain containing 10, depalmitoylase)
- DCUN1D2 (defective in cullin neddylation 1 domain containing 2)
- CHCHD7 (coiled-coil-helix-coiled-coil-helix domain containing 7)
- PEPD (peptidase D)
- ZNF212 (zinc finger protein 212)
- GATB (glutamyl-tRNA amidotransferase subunit B)
- ASL (argininosuccinate lyase)
- SMA4
- STEAP3 (STEAP3 metalloreductase)
- TOLLIP (toll interacting protein)
- FBXO46 (F-box protein 46)
- IP6K1 (inositol hexakisphosphate kinase 1)
- THOP1 (thimet oligopeptidase 1)
- PPP1R3C (protein phosphatase 1 regulatory subunit 3C)
- ORC1 (origin recognition complex subunit 1)
- GRAMD2B (GRAM domain containing 2B)
- CARMIL1 (capping protein regulator and myosin 1 linker 1)
- KCTD15 (potassium channel tetramerization domain containing 15)
- OXR1 (oxidation resistance 1)
- PP14571
- RSAD1 (radical S-adenosyl methionine domain containing 1)
- ARFGAP1 (ARF GTPase activating protein 1)
- PRR7 (proline rich 7, synaptic)
- DDB1 (damage specific DNA binding protein 1)
